LJP005 HCC515 24H-PF-477736-0.12
Homo sapiens, Enrichr library LINCS L1000 Chem Pert

Set type: genes differentially expressed after treatment with a drug or compound
Resource: https://clue.io/

Up-regulated or higher (49):
- APOD (apolipoprotein D)
- ASNS (asparagine synthetase (glutamine-hydrolyzing))
- ATF3 (activating transcription factor 3)
- ATF4 (activating transcription factor 4)
- CCN2 (cellular communication network factor 2)
- CCNG2 (cyclin G2)
- CDKN1B (cyclin dependent kinase inhibitor 1B)
- CDKN1C (cyclin dependent kinase inhibitor 1C)
- CDKN2A (cyclin dependent kinase inhibitor 2A)
- CLU (clusterin)
- CST3 (cystatin C)
- CYP1B1 (cytochrome P450 family 1 subfamily B member 1)
- DDIT3 (DNA damage inducible transcript 3)
- EGR1 (early growth response 1)
- ENPP2 (ectonucleotide pyrophosphatase/phosphodiesterase 2)
- EZH2 (enhancer of zeste 2 polycomb repressive complex 2 subunit)
- FOS (Fos proto-oncogene, AP-1 transcription factor subunit)
- GADD45A (growth arrest and DNA damage inducible alpha)
- GOLGA8A (golgin A8 family member A)
- GOLGA8H (golgin A8 family member H)
- H1-2 (H1.2 linker histone, cluster member)
- H2BC8 (H2B clustered histone 8)
- IER5 (immediate early response 5)
- IFI6 (interferon alpha inducible protein 6)
- IFRD1 (interferon related developmental regulator 1)
- IRAG2 (inositol 1,4,5-triphosphate receptor associated 2)
- JUN (Jun proto-oncogene, AP-1 transcription factor subunit)
- KIZ (kizuna centrosomal protein)
- LRIF1 (ligand dependent nuclear receptor interacting factor 1)
- MAP1LC3B (microtubule associated protein 1 light chain 3 beta)
- MYBL1 (MYB proto-oncogene like 1)
- NEFL (neurofilament light chain)
- PAN2 (poly(A) specific ribonuclease subunit PAN2)
- PMAIP1 (phorbol-12-myristate-13-acetate-induced protein 1)
- PPP2R3C (protein phosphatase 2 regulatory subunit B''gamma)
- PTGDS (prostaglandin D2 synthase)
- RELB (RELB proto-oncogene, NF-kB subunit)
- S100P (S100 calcium binding protein P)
- SAT1 (spermidine/spermine N1-acetyltransferase 1)
- SLC38A1 (solute carrier family 38 member 1)
- SNHG32 (small nucleolar RNA host gene 32)
- SRSF6 (serine and arginine rich splicing factor 6)
- TIPARP (TCDD inducible poly(ADP-ribose) polymerase)
- TKTL1 (transketolase like 1)
- TSC22D3 (TSC22 domain family member 3)
- UBE2S (ubiquitin conjugating enzyme E2 S)
- UGDH (UDP-glucose 6-dehydrogenase)
- VAMP1 (vesicle associated membrane protein 1)
- ZCCHC8 (zinc finger CCHC-type containing 8)

Down-regulated or lower (37):
CP, S100A7, EPCAM, TNFSF10, SGCB, DEFB1, PIK3R1, TXN, PTGS1, COL3A1, PDZK1IP1, SLC26A2, ITGA4, TIAM1, PRKAR2B, TRAPPC3, TMEM45A, LCN2, LAPTM4B, IMPA2, TUBB, KCTD12, SPTSSA, IDO1, DNAJC12,
ARL4C, CXCL8, MGP, IGFBP3, TUBB6, TUSC3, SPON2, TBC1D4, IGL, SORD, CD44, TNC
